# Genes Up-Regulated In Expression In Blood Of Patients With Total Motor Score Great Than 60 Vs 0-20 GSE51799

Organism: Mus musculus
Source: Enrichr library HDSigDB Mouse 2021
Set type: gene signatures collected for Huntington's disease research
Resource: https://www.hdinhd.org/

Genes (98):
- Upp2 (uridine phosphorylase 2)
- Amtn (amelotin)
- Nxnl1 (nucleoredoxin-like 1)
- Gabra3 (gamma-aminobutyric acid type A receptor subunit alpha 3)
- Prrg3 (proline rich Gla (G-carboxyglutamic acid) 3 (transmembrane))
- Steap1 (six transmembrane epithelial antigen of the prostate 1)
- Scrt2 (scratch family zinc finger 2)
- Il1rapl2 (interleukin 1 receptor accessory protein-like 2)
- Actl7a (actin-like 7a)
- Mroh2b (maestro heat-like repeat family member 2B)
- C1ql1 (complement component 1, q subcomponent-like 1)
- Masp1 (MBL associated serine protease 1)
- Prokr2 (prokineticin receptor 2)
- Prdm14 (PR domain containing 14)
- Slc6a5 (solute carrier family 6 (neurotransmitter transporter, glycine), member 5)
- Bche (butyrylcholinesterase)
- Brinp3 (bone morphogenetic protein/retinoic acid inducible neural specific 3)
- Gsc2 (goosecoid homebox 2)
- Akr1b7 (aldo-keto reductase family 1, member B7)
- Zswim2 (zinc finger SWIM-type containing 2)
- Ldlrad1 (low density lipoprotein receptor class A domain containing 1)
- Neurog3 (neurogenin 3)
- Dmrt1 (doublesex and mab-3 related transcription factor 1)
- Bhmt2 (betaine-homocysteine methyltransferase 2)
- Rsph1 (radial spoke head 1 homolog (Chlamydomonas))
- Fezf1 (Fez family zinc finger 1)
- Agbl1 (ATP/GTP binding protein-like 1)
- Tmem82 (transmembrane protein 82)
- Cdh11 (cadherin 11)
- Prss3l (serine protease 3 like)
- Dnajb8 (DnaJ heat shock protein family (Hsp40) member B8)
- Kcnk15 (potassium channel, subfamily K, member 15)
- Ulbp1 (UL16 binding protein 1)
- Aplnr (apelin receptor)
- Atp6v0d2 (ATPase, H+ transporting, lysosomal V0 subunit D2)
- Atp1b4 (ATPase Na+/K+ transporting, beta 4 polypeptide)
- Chrnb3 (cholinergic receptor, nicotinic, beta polypeptide 3)
- Adam2 (a disintegrin and metallopeptidase domain 2)
- Sema6d (sema domain, transmembrane domain (TM), and cytoplasmic domain, (semaphorin) 6D)
- Lrit1 (leucine-rich repeat, immunoglobulin-like and transmembrane domains 1)
- Il22 (interleukin 22)
- Sctr (secretin receptor)
- Tyr (tyrosinase)
- Mbd3l1 (methyl-CpG binding domain protein 3-like 1)
- Tmem26 (transmembrane protein 26)
- Trpc4 (transient receptor potential cation channel, subfamily C, member 4)
- Hoxd9 (homeobox D9)
- Cisd2 (CDGSH iron sulfur domain 2)
- Ces5a (carboxylesterase 5A)
- Vsnl1 (visinin-like 1)
- Otc (ornithine transcarbamylase)
- Camk1g (calcium/calmodulin-dependent protein kinase I gamma)
- Ano1 (anoctamin 1, calcium activated chloride channel)
- H2bw2 (H2B.W histone 2)
- Sult1e1 (sulfotransferase family 1E, member 1)
- Kcnj9 (potassium inwardly-rectifying channel, subfamily J, member 9)
- Topaz1 (testis and ovary specific PAZ domain containing 1)
- Bmp7 (bone morphogenetic protein 7)
- Cdk5r2 (cyclin dependent kinase 5, regulatory subunit 2)
- Gsg1l (GSG1-like)
- Ush1g (USH1 protein network component sans)
- Try5 (trypsin 5)
- Becn2 (beclin 2)
- Prm3 (protamine 3)
- Cldn25 (claudin 25)
- Stoml3 (stomatin (Epb7.2)-like 3)
- Bdkrb1 (bradykinin receptor, beta 1)
- Pfn3 (profilin 3)
- Unc13a (unc-13 homolog A)
- Fam13c (family with sequence similarity 13, member C)
- Spred3 (sprouty-related EVH1 domain containing 3)
- Gphb5 (glycoprotein hormone beta 5)
- Nrg3 (neuregulin 3)
- Pknox2 (Pbx/knotted 1 homeobox 2)
- Fyb2 (FYN binding protein 2)
- Hoxc13 (homeobox C13)
- Trdn (triadin)
- Ifnl2 (interferon lambda 2)
- Sox3 (SRY (sex determining region Y)-box 3)
- Nmur2 (neuromedin U receptor 2)
- Tbc1d21 (TBC1 domain family, member 21)
- Slc22a6 (solute carrier family 22 (organic anion transporter), member 6)
- Lmx1a (LIM homeobox transcription factor 1 alpha)
- Apob (apolipoprotein B)
- Chst3 (carbohydrate sulfotransferase 3)
- Slc19a3 (solute carrier family 19, member 3)
- Cimip2c (ciliary microtubule inner protein 2C)
- Krt76 (keratin 76)
- Lhcgr (luteinizing hormone/choriogonadotropin receptor)
- Irs4 (insulin receptor substrate 4)
- Scnn1g (sodium channel, nonvoltage-gated 1 gamma)
- Sprr3 (small proline-rich protein 3)
- Htr5a (5-hydroxytryptamine (serotonin) receptor 5A)
- Afp (alpha fetoprotein)
- Spink5 (serine peptidase inhibitor, Kazal type 5)
- Elfn2 (leucine rich repeat and fibronectin type III, extracellular 2)
- Lad1 (ladinin)
- Gli2 (GLI-Kruppel family member GLI2)

Study: GSE51799
